Gene set: CPC020 HA1E 6H-BRD-A93393712-10.0
Species: Homo sapiens
Database: Enrichr library LINCS L1000 Chem Pert
Set type: genes differentially expressed after treatment with a drug or compound
Resource: https://clue.io/

Up-regulated or higher (78):
- CCDC144A (coiled-coil domain containing 144A)
- ANP32A (acidic nuclear phosphoprotein 32 family member A)
- EML3 (EMAP like 3)
- MGRN1 (mahogunin ring finger 1)
- DNTTIP2 (deoxynucleotidyltransferase terminal interacting protein 2)
- GTF3C2 (general transcription factor IIIC subunit 2)
- CA4 (carbonic anhydrase 4)
- ADGRB1 (adhesion G protein-coupled receptor B1)
- CD6 (CD6 molecule)
- HNF4G (hepatocyte nuclear factor 4 gamma)
- JAK1 (Janus kinase 1)
- TFDP1 (transcription factor Dp-1)
- HSPH1 (heat shock protein family H (Hsp110) member 1)
- CRTC3 (CREB regulated transcription coactivator 3)
- EIF4B (eukaryotic translation initiation factor 4B)
- CCL25 (C-C motif chemokine ligand 25)
- GOLGB1 (golgin B1)
- ESR1 (estrogen receptor 1)
- CNTN1 (contactin 1)
- ELF5 (E74 like ETS transcription factor 5)
- BSPRY (B-box and SPRY domain containing)
- TMT1A (thiol methyltransferase 1A)
- EZH2 (enhancer of zeste 2 polycomb repressive complex 2 subunit)
- LINC01565 (long independently transcribed non-coding RNA 1565)
- PTPN1 (protein tyrosine phosphatase non-receptor type 1)
- CAPRIN1 (cell cycle associated protein 1)
- CSF2RA (colony stimulating factor 2 receptor subunit alpha)
- ADAM10 (ADAM metallopeptidase domain 10)
- IL16 (interleukin 16)
- AAK1 (AP2 associated kinase 1)
- HFE (homeostatic iron regulator)
- STX1A (syntaxin 1A)
- ADH5 (alcohol dehydrogenase 5 (class III), chi polypeptide)
- HEY1 (hes related family bHLH transcription factor with YRPW motif 1)
- DICER1 (dicer 1, ribonuclease III)
- FAM149B1 (family with sequence similarity 149 member B1)
- CDH3 (cadherin 3)
- CTF1 (cardiotrophin 1)
- NOSIP (nitric oxide synthase interacting protein)
- C2CD5 (C2 calcium dependent domain containing 5)
- ANKRD36BP2 (ankyrin repeat domain 36B pseudogene 2)
- PTK2B (protein tyrosine kinase 2 beta)
- CENPC (centromere protein C)
- IGHM (immunoglobulin heavy constant mu)
- FAM153A (family with sequence similarity 153 member A)
- HSD17B11 (hydroxysteroid 17-beta dehydrogenase 11)
- CCND1 (cyclin D1)
- AGBL5 (AGBL carboxypeptidase 5)
- KHDRBS1 (KH RNA binding domain containing, signal transduction associated 1)
- CRY2 (cryptochrome circadian regulator 2)
- NREP (neuronal regeneration related protein)
- ACTL7B (actin like 7B)
- MELK (maternal embryonic leucine zipper kinase)
- TEDC2 (tubulin epsilon and delta complex 2)
- RENBP (renin binding protein)
- PMAIP1 (phorbol-12-myristate-13-acetate-induced protein 1)
- MNAT1 (MNAT1 component of CDK activating kinase)
- CACNG4 (calcium voltage-gated channel auxiliary subunit gamma 4)
- PRPF18 (pre-mRNA processing factor 18)
- OGFOD2 (2-oxoglutarate and iron dependent oxygenase domain containing 2)
- CDK16 (cyclin dependent kinase 16)
- SYNE2 (spectrin repeat containing nuclear envelope protein 2)
- PHGDH (phosphoglycerate dehydrogenase)
- WASHC3 (WASH complex subunit 3)
- CEP104 (centrosomal protein 104)
- KIF5C (kinesin family member 5C)
- TAF4 (TATA-box binding protein associated factor 4)
- EIF4E (eukaryotic translation initiation factor 4E)
- DVL1 (dishevelled segment polarity protein 1)
- HSP90B1 (heat shock protein 90 beta family member 1)
- ASAP1 (ArfGAP with SH3 domain, ankyrin repeat and PH domain 1)
- CCR3 (C-C motif chemokine receptor 3)
- ASRGL1 (asparaginase and isoaspartyl peptidase 1)
- HDAC6 (histone deacetylase 6)
- ZNF586 (zinc finger protein 586)
- CD40 (CD40 molecule)
- TANC2 (tetratricopeptide repeat, ankyrin repeat and coiled-coil containing 2)
- CASP6 (caspase 6)

Down-regulated or lower (62):
ACAT2, ACOX1, ADD3, ALDH1A2, ARHGAP26, ARID3B, ARID5B, ARL1, ATG9A, ATXN2L, BMAL1, BRD3OS, C6orf62, CALCRL, CALM1, CALML4, CCDC33, CCDC40, CD3E, CDH6, CDKN1C, CDKN2D, CDY1, CENPM, CREB3L1,
DAG1, DCP1A, DKK3, DNAH6, DNASE2, DSP, ETF1, FDFT1, FKBP1A, FLAD1, FMO2, FZD7, GUF1, HBS1L, IL21R, IPO13, ISG20L2, ITGB6, KLK13, LRP10, MEAK7, MYO1F, NMRK1, NUP188, PLEKHH3,
PSMD9, RAB11B, RPS16, RRN3, SMYD3, SPAG7, TAF7L, TOR1AIP1, TP53BP1, XBP1, ZSCAN16, ZZEF1
